Tomivosertib_SNU-423
Homo sapiens, Harmonizome dataset Tahoe Therapeutics Tahoe 100M Perturbation Atlas

Tomivosertib perturbation in SNU-423 cell line (Tahoe Therapeutics)

Set type: drug perturbation
Association: gene-drug perturbation associations by differential expression of gene following drug perturbation
Measurement: gene expression by RNA-seq

Increased expression (100):
- HSP90AB1 (heat shock protein 90 alpha family class B member 1)
- HDAC9 (histone deacetylase 9)
- VCAN (versican)
- HSP90AA1 (heat shock protein 90 alpha family class A member 1)
- RPS12 (ribosomal protein S12)
- EEF2 (eukaryotic translation elongation factor 2)
- ZFP36L1 (ZFP36 like 1 zinc finger CCCH-type)
- MT2A (metallothionein 2A)
- APLP2 (amyloid beta precursor like protein 2)
- B2M (beta-2-microglobulin)
- CD44 (CD44 molecule (IN blood group))
- SPARC (secreted protein acidic and cysteine rich)
- EDIL3 (EGF like and discoidin domains 3)
- RPS6 (ribosomal protein S6)
- DCBLD2 (discoidin, CUB and LCCL domain containing 2)
- VMP1 (vacuole membrane protein 1)
- RPS2 (ribosomal protein S2)
- RPS3 (ribosomal protein S3)
- BNIP3 (BCL2 interacting protein 3)
- SERPINE1 (serpin family E member 1)
- SOX9 (SRY-box transcription factor 9)
- BICC1 (BicC family RNA binding protein 1)
- BIRC3 (baculoviral IAP repeat containing 3)
- HIVEP2 (HIVEP zinc finger 2)
- SYNJ2 (synaptojanin 2)
- EIF2AK2 (eukaryotic translation initiation factor 2 alpha kinase 2)
- TNFAIP3 (TNF alpha induced protein 3)
- BRD2 (bromodomain containing 2)
- FOSB (FosB proto-oncogene, AP-1 transcription factor subunit)
- NFATC2 (nuclear factor of activated T cells 2)
- RACK1 (receptor for activated C kinase 1)
- RFX3 (regulatory factor X3)
- CREB5 (cAMP responsive element binding protein 5)
- GPBP1 (GC-rich promoter binding protein 1)
- RPL37A (ribosomal protein L37a)
- IFIT2 (interferon induced protein with tetratricopeptide repeats 2)
- OPTN (optineurin)
- IRAK2 (interleukin 1 receptor associated kinase 2)
- IGFBP7 (insulin like growth factor binding protein 7)
- AHR (aryl hydrocarbon receptor)
- EIF3A (eukaryotic translation initiation factor 3 subunit A)
- SAMD9 (sterile alpha motif domain containing 9)
- RPS8 (ribosomal protein S8)
- NAP1L1 (nucleosome assembly protein 1 like 1)
- POTEF (POTE ankyrin domain family member F)
- LDHA (lactate dehydrogenase A)
- ITGA2 (integrin subunit alpha 2)
- STAT1 (signal transducer and activator of transcription 1)
- DSTN (destrin, actin depolymerizing factor)
- LIMA1 (LIM domain and actin binding 1)
- CALM2 (calmodulin 2)
- LGALS3BP (galectin 3 binding protein)
- GOLGB1 (golgin B1)
- WEE1 (WEE1 G2 checkpoint kinase)
- MBNL1 (muscleblind like splicing regulator 1)
- PARP14 (poly(ADP-ribose) polymerase family member 14)
- RPL26 (ribosomal protein L26)
- ANKRD1 (ankyrin repeat domain 1)
- MCFD2 (multiple coagulation factor deficiency 2, ER cargo receptor complex subunit)
- KYNU (kynureninase)
- TMBIM6 (transmembrane BAX inhibitor motif containing 6)
- STC1 (stanniocalcin 1)
- PPP1R15A (protein phosphatase 1 regulatory subunit 15A)
- NEDD4L (NEDD4 like E3 ubiquitin protein ligase)
- HLA-A (major histocompatibility complex, class I, A)
- UACA (uveal autoantigen with coiled-coil domains and ankyrin repeats)
- SRGN (serglycin)
- CXCL8 (C-X-C motif chemokine ligand 8)
- ANKRD28 (ankyrin repeat domain 28)
- TLE4 (TLE family member 4, transcriptional corepressor)
- SVIL (supervillin)
- ZSWIM6 (zinc finger SWIM-type containing 6)
- CITED2 (Cbp/p300 interacting transactivator with ED-rich tail 2)
- ZFP36 (ZFP36 zinc finger CCCH-type)
- SLC2A3 (solute carrier family 2 member 3)
- ALCAM (activated leukocyte cell adhesion molecule)
- RPS17 (ribosomal protein S17)
- IRF2BP2 (interferon regulatory factor 2 binding protein 2)
- CENPF (centromere protein F)
- EEF1G (eukaryotic translation elongation factor 1 gamma)
- FOS (Fos proto-oncogene, AP-1 transcription factor subunit)
- NFKBIA (NFKB inhibitor alpha)
- SP100 (SP100 nuclear body protein)
- SQSTM1 (sequestosome 1)
- IFIT3 (interferon induced protein with tetratricopeptide repeats 3)
- GADD45B (growth arrest and DNA damage inducible beta)
- CBX3 (chromobox 3)
- TFPI (tissue factor pathway inhibitor)
- SMAD3 (SMAD family member 3)
- BHLHE40 (basic helix-loop-helix family member e40)
- AP1S2 (adaptor related protein complex 1 subunit sigma 2)
- IFITM3 (interferon induced transmembrane protein 3)
- JMJD1C (jumonji domain containing 1C)
- AKAP9 (A-kinase anchoring protein 9)
- HSPD1 (heat shock protein family D (Hsp60) member 1)
- LAMC1 (laminin subunit gamma 1)
- LOC102724023 (glutamine amidotransferase class 1 domain containing 3B)
- SERINC1 (serine incorporator 1)
- CRY1 (cryptochrome circadian regulator 1)
- MAST4 (microtubule associated serine/threonine kinase family member 4)

Decreased expression (100):
- SOD2 (superoxide dismutase 2)
- HSPA5 (heat shock protein family A (Hsp70) member 5)
- KCNMA1 (potassium calcium-activated channel subfamily M alpha 1)
- HSP90B1 (heat shock protein 90 beta family member 1)
- IGFBP3 (insulin like growth factor binding protein 3)
- FN1 (fibronectin 1)
- NAMPT (nicotinamide phosphoribosyltransferase)
- PGK1 (phosphoglycerate kinase 1)
- P4HA2 (prolyl 4-hydroxylase subunit alpha 2)
- AHNAK (AHNAK nucleoprotein)
- ELL2 (elongation factor for RNA polymerase II 2)
- NDRG1 (N-myc downstream regulated 1)
- FRMD4A (FERM domain containing 4A)
- CADM1 (cell adhesion molecule 1)
- ZMYND8 (zinc finger MYND-type containing 8)
- TPT1 (tumor protein, translationally-controlled 1)
- AGAP1 (ArfGAP with GTPase domain, ankyrin repeat and PH domain 1)
- KDM3A (lysine demethylase 3A)
- COL6A3 (collagen type VI alpha 3 chain)
- IER3 (immediate early response 3)
- CANX (calnexin)
- FNDC3B (fibronectin type III domain containing 3B)
- WSB1 (WD repeat and SOCS box containing 1)
- ERO1A (endoplasmic reticulum oxidoreductase 1 alpha)
- DIAPH2 (diaphanous related formin 2)
- ZFAND3 (zinc finger AN1-type containing 3)
- HLA-B (major histocompatibility complex, class I, B)
- SMYD3 (SET and MYND domain containing 3)
- PTMA (prothymosin alpha)
- SCD (stearoyl-CoA desaturase)
- PDE10A (phosphodiesterase 10A)
- GAPDH (glyceraldehyde-3-phosphate dehydrogenase)
- MYH9 (myosin heavy chain 9)
- TMSB10 (thymosin beta 10)
- RBM39 (RNA binding motif protein 39)
- ACTG1 (actin gamma 1)
- AFF4 (ALF transcription elongation factor 4)
- CTSD (cathepsin D)
- PAPPA (pappalysin 1)
- RAB1A (RAB1A, member RAS oncogene family)
- CTSB (cathepsin B)
- ABCA1 (ATP binding cassette subfamily A member 1)
- VIM (vimentin)
- FRMPD4 (FERM and PDZ domain containing 4)
- AFF3 (ALF transcription elongation factor 3)
- MAP4 (microtubule associated protein 4)
- CALR (calreticulin)
- IQGAP1 (IQ motif containing GTPase activating protein 1)
- GNB1 (G protein subunit beta 1)
- LOX (lysyl oxidase)
- GNAS (GNAS complex locus)
- FOXO3 (forkhead box O3)
- RBPJ (recombination signal binding protein for immunoglobulin kappa J region)
- SPTBN1 (spectrin beta, non-erythrocytic 1)
- MMP12 (matrix metallopeptidase 12)
- FTH1 (ferritin heavy chain 1)
- SDK1 (sidekick cell adhesion molecule 1)
- TNS3 (tensin 3)
- ERRFI1 (ERBB receptor feedback inhibitor 1)
- BTG1 (BTG anti-proliferation factor 1)
- WTAP (WT1 associated protein)
- RALY (RALY heterogeneous nuclear ribonucleoprotein)
- RABGEF1 (RAB guanine nucleotide exchange factor 1)
- RPS24 (ribosomal protein S24)
- KPNB1 (karyopherin subunit beta 1)
- ADAM12 (ADAM metallopeptidase domain 12)
- RTN4 (reticulon 4)
- WDR45B (WD repeat domain 45B)
- FAM20C (FAM20C golgi associated secretory pathway kinase)
- HDLBP (high density lipoprotein binding protein)
- TRPC4AP (transient receptor potential cation channel subfamily C member 4 associated protein)
- PABPC1 (poly(A) binding protein cytoplasmic 1)
- AKT3 (AKT serine/threonine kinase 3)
- TANC2 (tetratricopeptide repeat, ankyrin repeat and coiled-coil containing 2)
- PLIN2 (perilipin 2)
- RAI14 (retinoic acid induced 14)
- THBS2 (thrombospondin 2)
- PTPN12 (protein tyrosine phosphatase non-receptor type 12)
- NPEPPS (aminopeptidase puromycin sensitive)
- DST (dystonin)
- OGA (O-GlcNAcase)
- P4HB (prolyl 4-hydroxylase subunit beta)
- ANXA2 (annexin A2)
- UBE2E2 (ubiquitin conjugating enzyme E2 E2)
- FBXO11 (F-box protein 11)
- NT5C2 (5'-nucleotidase, cytosolic II)
- PNRC1 (proline rich nuclear receptor coactivator 1)
- ZCCHC7 (zinc finger CCHC-type containing 7)
- COL5A1 (collagen type V alpha 1 chain)
- TUBB (tubulin beta class I)
- SDCBP (syndecan binding protein)
- SBF2 (SET binding factor 2)
- DLG1 (discs large MAGUK scaffold protein 1)
- PPARD (peroxisome proliferator activated receptor delta)
- VCL (vinculin)
- GFPT1 (glutamine--fructose-6-phosphate transaminase 1)
- SLC38A2 (solute carrier family 38 member 2)
- STAG2 (STAG2 cohesin complex component)
- ANKRD10 (ankyrin repeat domain 10)
- LOXL2 (lysyl oxidase like 2)
